Gene list: mephenytoin-6275
Species: Homo sapiens
Database: Harmonizome dataset CMAP Signatures of Differentially Expressed Genes for Small Molecules
Set type: small molecule perturbation
Association: gene-small molecule associations by differential expression of gene following small molecule perturbation
Measurement: gene expression by microarray

Increased expression (100):
AAGAB ABCC3 ACKR5 ADAM2 AGPAT2 AHI1 ALDOB ALS2CL AMPD3 ANK3 APC ATAT1 ATP8B2 AZGP1 CA9 CALD1 CDKAL1 CFAP45 CFLAR CHKB CLCN7 CLN5 CORT CPA4 CSE1L
DRD2 EDNRB EFEMP2 EHMT2 ENTPD1 ETV7 FSTL3 GAS7 HIC2 HLA-DPA1 HMGA1 IPO8 ITGA10 JAK2 KLF2 LMF2 LSM14B MAP4 MID1 MOCS1 MYOF NAAA NALF1 NCOA2 NCR2
NEDD9 NF1 NF2 NFKB2 NPFFR1 NR4A1 PACRG PCLO PCNX1 PLAGL2 PLK4 PLXNA1 PNPLA6 PPP2CB PPP2R1B PRKCI PTGER3 QKI RBBP9 RETREG1 RFTN1 RIN2 RTEL1 SDC2 SIPA1L1
SIRPA SLC12A8 SMAD3 SPTAN1 STK38L SUGP1 SUGP2 TAFAZZIN TAOK2 TAS2R13 TLE1 TNFAIP2 TRAPPC14 TTC28 TTC38 UTRN VPS13D VPS50 WNT6 ZCCHC14 ZHX3 ZNF277 ZNF37BP ZNF749 ZNF771

Decreased expression (97):
ABHD14A ACTR8 ANKRD40 ANKZF1 ASH1L ASPSCR1 ATF7IP2 BAHD1 BAK1 BICRA BNIP2 CEP72 CHST7 CLDN15 CLDND1 CLSPN COL9A2 CPAP CPPED1 CWC25 DDIT3 DDX54 DHRS11 DNAJB2 DNM1
DVL1 EDC3 ELOVL4 EMD ETAA1 FAM184A FERRY3 FLCN FRAT1 GFOD1 GLCE GNG4 IFT81 IL17RA ITPRID2 KCNMB4 LHPP LRFN3 LRIG1 MAFB MAFG MBIP METTL25B MICALL2 MITF
MRM1 MRPL44 MSX1 MXRA7 NEK11 NPIPB15 NPM3 PAFAH1B2 PEX10 PIM2 PLA2G15 POMT2 POU2F1 RCBTB1 RPL13P5 RPS6KA4 SCML1 SCPEP1 SLC41A3 SLC66A2 SMARCAL1 SND1-IT1 SPIDR SPSB1 SULT2B1
SUN2 SYCP2 TCTN2 TIMM50 TRIM25 TRMT2A TRMU UGGT2 ULBP2 ZC3H12A ZC3H3 ZKSCAN4 ZNF180 ZNF219 ZNF250 ZNF552 ZNF668 ZNF767P ZNF770 ZNF787 ZNF816 ZSCAN5A
